Organism: Mus musculus
Source: Enrichr library RNAseq Automatic GEO Signatures Mouse
Set type: genes differentially expressed between conditions of a GEO RNA-seq study

Up-regulated or higher (250):
Rxra, Lyst, Chml, Neurl1b, Il13ra1, Luzp1, Uhmk1, Flvcr1, Ankrd52, Stxbp5, Homer1, B4galt5, Polq, 5031439G07Rik, Pten, Rock1, Mid2, Gpkow, Cyld, Ttc39b, Apol9b, Pcnx1, Usf3, Plekhs1, Pggt1b,
Gm2619, Papola, Setd7, Chil3, Lin54, Cdk12, Ddhd1, Ints8, Gna11, Tdrd7, Msx1, Clip1, Phlpp2, Ifi211, Ric1, Xiap, Gse1, Nab1, Chpt1, Prrx1, Gm8783, Tmed8, Ap2m1-ps, Stag2, Rapgef2,
Socs6, Itpk1, Enpp2, Lpgat1, Npcd, Ascc3, Ntn4, Slain2, Baz1a, Ifit2, Prr14l, Atxn7, Ankrd40, Btaf1, Trak1, Ep300, Dcp2, Fam53c, Ccl2, Agpat3, AC133103.1, Cibar1, Tmlhe, Gpr161, Arhgap21,
Aak1, Znrf2, Brwd3, BC023105, Dgkq, Slc35d1, Tas1r2, Trak2, Senp5, Lhx6, Nol4, Wdfy2, Ca4, Filip1l, Parvg, Cdh17, Mras, Phactr1, Usp12, Klrb1a, Slc23a2, F830016B08Rik, Mcc, Cask, Gcnt1,
Ankrd13a, Inpp5b, Gvin4, Spats2l, Usp24, Dis3l, Sting1, Dennd4c, Asah2, Fem1c, Cers6, Gm28437, Csnk1g1, Phf20l1, Zc3h7b, Gna13, Mis12, Zfx, Atp11a, Sp140l2, Med14, Kat2b, Odf2, Usp31, 4933427D14Rik,
Trappc8, Ppp1r15b, Atp10a, Atp11b, Tmod3, Il1rl1, Cmpk2, Rigi, Loxl4, Dock11, Nsmaf, Wdr26, Prkar2a, Naa25, Elk1, Rab11b-ps2, Arfgef1, Krt80, Rbm27, Lrrc75b, Phf2, Ets1, Ifit1bl1, Cpeb4, Vps54,
9930111J21Rik2, Pcdh7, Tchh, Baz2a, Fgf10, Kdm6a, Gm15433, Phldb2, Gvin2, Rhou, Nin, Thoc2, Dicer1, Cerk, Vps37a, Kif5b, Gm7582, Gm20547, Ido1, Kalrn, Rab43, Ddx3x, Tfe3, Etnk1, Bahcc1,
Top2b, Secisbp2l, Cemip2, Slc25a46, Gnptab, Gvin5, Notch1, Zfp532, Gm15801, Styk1, Hipk2, Gm2666, Slc6a6, Tubgcp4, Clic4, Helz2, Eif4ebp2, Togaram1, Ncoa7, Clic5, Cul4b, Slc36a1, Jcad, Zbed6, Tcf7,
Tmem170b, Kat6a, Cep350, Zfp319, St8sia6, Gnpda1, B4galt6, Rapgef1, Gm8815, Shroom4, Adcy7, Itprid2, Pgam1-ps2, Greb1l, Gfpt1, Entpd7, Jak2, Trim25, Gm15784, Inpp1, Rnf217, AC168977.1, Oas2, Ammecr1l, Smcr8,
Hdac9, Zbed4, Psd3, Sp140l1, Zbtb33, Nedd9, Phex, Foxj2, Atxn1l, Rsad2, Slfn3, Hivep1, Lrrtm2, Atad2b, Faxc, Cd276, Itsn2, Pde3b, Cytip, Ptbp3, Zfp993, Slfn4, Map2k4, Tgfbrap1, Gm7609

Down-regulated or lower (250):
Sarm1, Acbd4, Ddx56, Gm16490, Itgb5, Nudt1, Mgst2, Mterf1a, Ptk7, Erlin2, AU021092, Znhit1, Arl2, GM10800, Prkcsh, Ppie, Dcaf13, Atp5mc2, Use1, Park7, Syt1, Cldn9, Rps18-ps6, Exosc5, Taf13,
GM10721, Zfand1, Nudt17, Lrrn3, Sdsl, Dpy30, Gm7206, Chkb, Faim2, Rras, Cuedc2, Ndufa7, Rps3a3, Nrcam, Bckdha, Pafah1b3, Mrps34, Ap3b2, Rps28, Rapgef3, Tecr, Polr2e, Tbl3, Ggt7, Mrpl23-ps1,
Ppdpf, Palm3, Hcfc1r1, Prdx4, Snhg16, Haghl, Gm10163, Commd6, Ttc27, Rps7-ps3, GM10801, Cirbp, Pfdn5, Pcgf2, Syne4, Ccdc85b, Tmed1, Jmjd7, Dph7, Mrpl28, Cdx2, Hbb-bs, Dap3, Rad9b, RP23-179K7.3,
Acy1, Jph2, Fcna, Sh3yl1, Pcbd2, Gm6158, Vmn1r139, Lancl1, Grhpr, Asl, Rps15, Zfp985, Lage3, Rpl28-ps1, Antkmt, Tfpi, Ergic3, Rpl36a-ps2, Las1l, Ckmt1, Gm10096, Pgbd5, Tnni2, Myg1, GM11168,
Cp, Gm4332, Slc38a4, Wdr46, Gpx4, Bola1, Ndufv1, Chlsn, Gm10147, Hadh, Laptm4b, Rps9, Abhd14a, Gm10487, GM20388, Krt7, Ggact, Hspbp1, Oard1, Rps10-ps2, Chrnb1, GM17535, RP24-447D19.3, Txndc12, Ntmt1,
Rhebl1, H2az2, Mecr, Mapt, Clybl, Igbp1, Naxe, Cul7, Dctpp1, Akap8l, Grcc10, GM10719, Kcnj8, 2410002F23Rik, Clstn3, Gm14418, Gm14632, Mrpl2, Rpl36, Cmss1, Itgb4, Dxo, Nop10, Rps6-ps4, Nudt6,
Decr1, Ttc33, Zfp184, Nop53, Msln, BC003965, Hspb7, Ggnbp1, Pcdhga8, Hba-a1, Yjefn3, Wdr74, AC149090.1, Hsd17b10, Rpl37rt, Rps13-ps2, Phpt1, Dnph1, Tspyl2, Jmjd8, Trf, Ogdhl, Ltbp4, Cd320, Efna5,
Zfyve21, Rabac1, Ccdc163, Gm8113, Dmap1, Tbc1d17, Pear1, Cyp2c55, Hlf, Fcrl2, Wasf1, Itga10, Rps18-ps5, Naa10, Lilra5, Rpl38, Phf1, Bloc1s5, Syt8, Gtf2h5, Rps29, Prpf6, Cry2, Hba-a2, GM10720,
Mesd, Mzt2, Hmgn3, Txlnb, Tmem273, Phyhd1, GM10722, Coa3, Gm10439, Gm4836, Rps27rt, Slc26a10, Mettl27, Zfp981, Zfp988, Snap47, Rpl36a, Hbb-bt, Metap1d, Pcdh10, Cyp4f13, Ptov1, Ppp2r3d, GM10717, CAAA01147332.1,
Ccl12, Fah, Rpl19-ps11, Alkbh6, Tmed4, Rps3a2, Alas2, RP23-479K9.6, Lmf1, Rpsa-ps10, Mea1, Ankef1, Nr2f1, Micos13, Atp5if1, GM10718, Acad10, Slc50a1, Ino80b, Gm12918, Trmt10b, Hsd17b8, Chchd2l2, Clpp, Sag

Set: Emmprin Antigenic Peptide Modulation GSE85440 1
Study: GSE85440
